# FOXC2 (DataSet_01_236)

Organism: Homo sapiens
Source: KnockTF
Method: differential expression after knockdown or knockout of a transcription factor or cofactor; direction is not given

Most changed genes, in the source's order (500):
AKR1C2, FST, KCNIP1, SERPINE2, NEXN, CA2, PLA1A, APLN, CYTL1, CYGB, PTGS2, CH25H, ENTPD1, GJA4, PLA2G4A, TSPAN11, CRYAB, FN1, ANGPTL2, TPD52, GUCY1A1, SNAI1, LTBP1, ENC1, NOS3,
EPHB2, CLU, DEPP1, WNK4, CDCA7L, MYLK2, AKR1C3, MFAP2, ZSWIM5, ADAMTS18, GUCY1B1, MCAM, APOD, NPR1, CD200, EGR3, MMP2, PLVAP, SORBS1, UNC5B, CTNNAL1, RDH10, ABCA4, EPHB1, TSPYL2,
CPNE5, FRMD6, RAPGEF4, MMP1, ZNF704, IFFO2, ITM2C, SNORD6, MYL9, BAMBI, SPARCL1, TLR3, EDN1, SERPINB1, H19, PTGS1, PLA2R1, MELK, IL1R1, FLNC, SLC40A1, TLL1, PCLO, TNFRSF12A, MIPOL1,
SNORD104, SLC1A4, C1RL, DPEP2, PDGFA, RPL39L, NAMPT, CDC6, LNX1, CDKN3, SLC2A12, SNORA40, CCDC125, FILIP1L, SEMA3D, MAPKAPK2, ANKRD55, PTX3, PAPSS2, TMT1A, HOXD10, HECW2, MRPL44, UBE2T, DSEL,
STON2, H2BC10, LOX, ETNK2, RHOBTB1, ADGRG1, ERRFI1, SLC38A4, ANKRD37, NUAK2, LRP11, FAM111B, ARL6IP6, MAGED4, MCTP1, HMMR, GLCE, DLGAP5, XRCC2, MMRN2, ERMP1, GAS6, CXXC5, TNXB, SPRY4,
LYPD6, SESN3, ZNF717, STIL, EHD4, SEC11C, SLC9A9, MGAT4A, SNORA62, FBN1, BNC2, TAGLN, SPRED2, WLS, FAM107A, PGM1, ITGB3, SERPINE1, ABI3BP, MIR181A2, SFRP1, RNF125, SNORD60, ITGB3BP, RND3,
STK32B, H2BC14, PTPRF, TRIB2, OTUD3, UBAP2L, FOXS1, NALCN, SYTL4, DDAH2, ADARB1, VLDLR, TMOD1, PIGS, SNORD36C, ATP1B1, PEX19, ARL4C, NID2, SEPTIN8, SGIP1, SEMA3A, COLEC10, BMP4, ESCO2,
RFTN2, FSCN1, CLDN11, TYRO3, OSGIN2, CLEC4M, BGN, LMO7, MTSS1, TSPAN2, TNS3, LINC02915, FJX1, BMPER, ACTR3C, SLC27A3, SPRED1, SNRPG, GFRA1, CCL14, CHAC2, CCNA2, ALDH3A2, SCARA3, RRM2,
TMEM88, ADAM9, NOX4, PKHD1L1, MSTO1, ITGA9, H2AC14, EPB41, SACS, GPD2, HAUS1, ALDH2, MTSS2, HMGN5, EFEMP1, MAT2B, HINT2, CREM, PDK4, IFIT1, SKP2, MCTP2, LINC01587, OTC, SDC2,
CCN2, MAD2L1, TCTN3, SNORA14A, SPNS2, ANXA3, FIG4, A2M, SHROOM4, PRCP, ARSA, MKI67, MGST1, TMEM135, MYCN, CXCR4, RFC4, RPS6KA5, F2RL1, TYW1B, NUSAP1, SLC7A7, H4C3, GDF3, RIN2,
PIP4K2C, CDC42EP1, SULT1C4, YOD1, SLC4A7, LRRC38, LTBP4, SLC33A1, SNORD95, KIRREL1, KIF18A, NUCB2, EFNB2, GPR4, MPPE1, OLFML3, DNAJB9, SPRY1, GPAT3, SESTD1, SNORD4B, PEX2, MFSD6, ZNF385D, PELI2,
PBK, MRAS, SPATA6, PTPRS, MIR503, CYYR1, ANGPTL4, KLHL27, TSPAN6, CELF2, SNORD64, RBP7, GM2A, SIPA1L2, SFT2D1, ST6GAL1, TTYH3, ANKRD50, SNORA4, ECT2, PEG10, C1orf115, SNORA1, PTTG1, MOSPD1,
ARHGAP32, SIK2, AAGAB, OSBPL6, CENPW, PSG4, TSSK3, NEU1, WSB1, B3GLCT, RAD51AP1, BRCA1, SLC7A5, LXN, SCNN1B, NMT2, CREB5, LRRC1, PRIM1, ITGA3, CACNA2D1, PLPP1, SEMA6C, FRZB, TNFRSF21,
SNORD45B, EXOSC8, ABI3, RRM1, KRCC1, NR4A2, TMEM120A, STK17B, ITGB5, NCAPG, GK, LBH, MACIR, GMNN, INTS9, CCND1, CD274, SAT1, RPL22L1, SYT17, RAD51C, DGCR11, NEDD4, ADM, CLDN1,
TPX2, SNORA33, INPP4B, SPOPL, ZDBF2, CXCL11, CEACAM7, MRPS18C, SNORA70G, HRCT1, MEGF6, ZNF805, STC2, HMBOX1, LIMCH1, TFF3, RPRD1A, CALD1, ADD2, NOTCH4, FHL3, SNORD34, APOBEC3B, ATAD2, CEP55,
FASTKD3, ARG2, GNA14, HSD17B1, ULBP2, PHACTR4, NACAD, HDDC2, PLAAT4, H6PD, LRRC8D, CD68, CALM3, FAM169A, DENND11, FAM114A1, FOXC2, HLTF, PIK3C2G, C6orf52, TAX1BP3, SNORA24, PELI1, H2AC8, TNFSF4,
FN3K, EXO1, MIR301A, FGF13, BRMS1, TANC1, DCHS1, DHFR, TCF7L2, H3C12, DEPDC1, C12orf75, PPARD, MIR15A, CCDC121, SNRPA1, SLC44A1, H2AC21, CCND2, IL1RAP, TRAM2, VPS54, SH3BGRL2, FLNB, ELOF1,
RNASE1, NR4A1, FAM234B, H3C7, INTS7, BCAR1, IL4R, SLC25A25, KIF4B, MRPL16, SYT11, MGAT4B, LY96, HSPG2, FOXP2, CELSR1, AGTPBP1, PDE3A, AMPD3, DKK3, MR1, SCRN1, GBE1, CCDC141, HJURP,
GBA2, H1-1, NNMT, SGO2, MCUB, GUSB, RGL1, NSF, ESAM, CCDC80, GCNT2, RRS1, YIPF1, EPHA2, SNORD76, USP13, EBF1, PRNP, BHLHE40, PRDM1, MDFI, HSPH1, MPV17L2, S100A3, PRAG1,
ERCC2, WIPF1, PSEN2, CLDN12, DUSP4, LRRC70, TST, SLC6A6, MERTK, SNORA71A, CLEC10A, GBP2, ADAMTSL3, RASSF9, DAAM1, AP2M1, SCG3, TBCK, LEPR, HTRA1, LY6G5C, ZNF702P, M6PR, RACGAP1, C7orf25
